6hr ethanol
Rattus norvegicus, Enrichr library TG GATES 2020

Set type: genes differentially expressed in rat or human cells and tissues after a compound
Resource: https://toxico.nibiohn.go.jp/english/

Genes (171):
Pklr, Itprid2, Ppcs, Gpd1l, Msmo1, Cks1b, Tmem252, Clca2, Slc16a6, Klc4, Slc35e3, Crebl2, Cped1, Acaca, Tcf7l2, Itgae, Wdpcp, Rdx, Slc25a33, Kcnk5, Slc4a1, Ahsp, Gnat1, Tiparp, Per2,
Hmgcs1, Dnajc12, Appl2, Nfyb, Elovl6, Abhd5, Xiap, Nceh1, Ncald, LOC100912093, Pdlim2, Arl4d, Ablim1, Brcc3-ps7, Slc41a3, Tkfc, Irak1bp1, Mid1ip1, Ppfibp2, Usp46, Bri3, Topbp1, Slc25a44, Nat8, Slc2a5,
Pstk, Chd1l, Atp1b1, Crem, Lepr, Dixdc1, Myo1b, Asap2, Pdhb, Gnb5, Fabp5, Cadm1, Klf10, LOC100912041, Gpcpd1, Thrsp, Egr1, Odad4, Pptc7, Kdsr, Pmepa1, Bkgd, Mapkapk2, Fabp7, Pcsk9,
Mbnl3, Nnmt, Ssx2ip, Slc13a4, Glyatl2, Zmym5, Lgalsl, Lig3, Adora1, Hemgn, Ankrd44, L3hypdh, Klhl25, Mdh1, Mgat2, Gnpnat1, Fasn, Lss, Syf2, Gclm, Glyat, Plin3, Acly, Plcxd2, Rad23b,
Ddhd2, Got1, Etl4, Tnfaip8l1, Alas1, Nudt4, Nmnat3, Raf1, Alas2, Galnt4, Bcar3, Irak3, Ahcyl2, Pcsk6, Bcl6b, Arrdc4, Chd7, Thoc5, Gbp7, Wsb1, Shb, Odf2l, Ralgps2, Paqr7, Nupr1,
Lgals8, RGD1559600, Bckdk, Sltm, Mtmr7, Pank3, Akt1, Enpp2, Fahd1, Pnisr, Clic4, Nkiras1, Hsd17b2, Ccdc125, Hivep1, Tmem144, Palm2akap2, Nek6, Idi1, Glcci1, Ppargc1a, Fubp1, Zscan5b, S100a9, Dusp1,
Nemf, Pdk1, Lgals9, Eepd1, Pcf11, Nfil3, Nfe2, Krt10, Kin, Alox15, Slc39a6, Sesn2, Gclc, St3gal6, Asl, Tstd3, Mbp, Rasgef1b, Rsad2, Mical2, Scd
